Gene list: TRIB1 knockdown 96h PC3
Species: Homo sapiens
Database: Enrichr library L1000 Kinase and GPCR Perturbations
Set type: genes differentially expressed after knockdown, knockout, mutation or overexpression of the named gene
Resource: https://clue.io/

Up-regulated or higher (300):
ADGRB3, TAF6L, EDEM3, NPY4R, RARS2, CSHL1, NSUN7, KLHL29, KIR2DL4, ZNF692, DLGAP2, BEST1, EDC4, TNNT2, HNF4G, DSTYK, PAX1, ZNF589, SLC22A6, MCAT, PYCR1, DDX28, KIR3DL3, FBXL18, ZBTB40,
OSBPL7, MAN1A2, PCDHGC3, SIGLEC6, HRH3, TCF20, MAML3, GFOD1, PDE1B, TMEM120B, PPP6R2, GNL3L, PYGO1, AZGP1P1, MMP26, RMND5A, OR7A17, TULP2, FN3K, SBF1, CLTB, OPRL1, NOP16, DMPK, ELK4,
CTAGE1, TBX4, EEF2, BTRC, KIR3DS1, KIR2DS4, DOK3, EPM2A, MTHFD2, TREX2, EPN3, TAS2R14, SLC6A9, USP29, CLCN5, DYRK1B, TFE3, KCTD20, CBL, INPP5K, MGC4859, ESRRA, TCP10L, ALG12, BMP3,
CERNA1, SNU13, ZNF696, KERA, GPR173, CHRNB3, DRD2, MPIG6B, IL17RC, DFFB, GSTCD, B3GALT5, OPRD1, STK38, ICOSLG, CDX4, IFNW1, TRMU, YTHDC1, CEP104, USP49, TMEM115, CRCP, CSH1, PRL,
PCDH11X, NEU2, LRCH1, RPA4, SLC5A4, SIKE1, MCOLN1, WIZ, KIR3DL1, PDCD6, MDH2, FFAR3, MGC2889, RPIA, IFNA16, WRNIP1, CEBPD, MIF, ACVR1B, CDH15, AKAP1, DDA1, EXTL1, EXOC7, SCNN1D,
KCNA4, SLC35B1, XCR1, GHR, SLC25A30, SP3P, HNRNPA1, GUCY2D, FOXC2, U2AF2, RUNX1, GARNL3, APOL5, FTL, OR2F2, FUT2, DVL2, PRMT2IP, SIPA1L3, EPO, MAPK14, GPR31, SAA3P, CHIA, NOX3,
GPR85, F2RL3, OR2S2, ESS2, GPR6, IFNA10, SPAM1, HS3ST3B1, PCDHGA11, RAB40A, FGF22, ENTPD7, LARP4B, DIAPH2-AS1, SIN3B, PSG2, GRIK4, SSX7, ZBED4, GH1, SLC35A2, NRIP2, RNASEL, GFM1, DKFZP434C153,
GRIP1, IL17A, PLD1, RNF8, RUSF1, KIR2DL1, NPRL2, ZC3H7B, NDUFAF7, NEUROD2, RAPSN, SACK1E, IKZF2, C5AR2, TLE6, PSG6, ADCY9, SLC39A9, LOC284244, FCGR1A, MRPS12, ZFTRAF1, GGA3, GRTP1, PPARA,
NR2F6, HOXA11, PEX26, KLRC4, PSG1, MTNR1B, DEXI, CSH2, GNAT1, SEC14L4, CBX4, DCAF13, CDK6, SLC66A3, HCN4, PRMT2, PSD4, SPIN2A, GNA15, ERBB3, CCT8L2, HDHD3, RXRB, CDK13, SLC38A7,
NR5A1, CAMSAP2, TMEM8B, THUMPD1, PBRM1, PUF60, GPATCH4, HS6ST1, RNPS1, PHF20L1, JPH2, ULK4, KHSRP, OR3A3, PSG3, PDK2, CASKIN2, POLG, BET1L, KLF17P1, PI15, KDM4A, DISC1, AKT2, ATG13,
NCDN, ACTL8, GNL3LP1, URB1, KIAA0319, KRT37, NIPAL3, IFNA7, DGCR8, KLK13, GPR12, TIMP1, PRLR, ASB6, BMP5, PAX7, RPS15, HOXA4, CSNK1E, IL17B, EEF1B2, STRN, NPVF, CHRND, TULP3,
RELA, RNF17, RNF41, PPBPP2, MTMR12, GUCA1B, CRHR1, IL21, FLJ20712, ARHGEF2, PSG9, GJA9, ABL1, PKDREJ, PAK6, TEP1, LOC202181, ADAMTS6, MYF5, ZFYVE9, BAIAP2L2, PSORS1C1, MS4A2, C22orf31, ZNF221

Down-regulated or lower (300):
GJA4, ARL15, YME1L1, TAAR5, TTTY2, S100G, PRPS1L1, RPS4X, CELA2A, KCNV2, ARHGAP28, KDM4D, HABP4, LAMB4, RND3, RIBC2, CPA1, TNFSF8, E2F1, IPO9, GLP1R, NSL1, PARK7, RUVBL1, DUX4L8,
H2BC15, FGF23, SLC25A5, GPR15, SEC61G, C10orf88, TSSK1B, LRIT1, HROB, KRT83, CNGB3, IMPG2, SLC66A1, TROAP, IBA57, N4BP2L1, KIF25-AS1, IFNA6, CFAP70, PNLIPRP2, TEDC2, CCHCR1, DAB1, ADGRE5, SERPINI2,
HAUS5, ELAC1, TEX13A, RUNX2, RPS29, PREX2, ABI2, CHAF1B, RXFP3, PBOV1, RABL3, MED25, APEX1, TLE1, LLGL1, RNF122, KRT36, KTN1, CLPS, B3GALT1, FOXP3, ADAM5, UNC93A, CRYGC, GJA8,
AURKC, ADRA2B, KRT85, MBOAT7, RPL30, HLA-DRB6, EPPIN, HOXA3, CCDC87, ADARB2, CSF1, STMN3, GPR32, CASR, ANP32CP, CCL27, SUPT20H, C3orf36, ALDOAP2, ST3GAL2, HUNK, CYP2D6, DEPDC5, DLEC1, GLRA1,
MAGEC3, CETN1, TCL6, PARP2, PURG, OR1E1, WDR7, BCAP31, OPRM1, POMP, L3MBTL1, CCDC28B, KMT2A, ECEL1, GABRA3, SHH, ANXA7, WNT16, NPHP4, SLC17A4, HTR5A, PNLIP, AGRP, LOC100131298, CPLANE2,
ASMT, RBP3, RAD54L, GP5, LOC57399, TAFAZZIN, G6PC2, LOC100294145, PLA2G2E, DDR1-DT, TACR1, SLC14A2, EXOG, CCR3, ST8SIA3, ZC2HC1C, H4C13, RFX3, PAK1, LINC01558, IRS4, SOX14, SLC8A2, OR1A1, GSTT4,
RPS20, EFCAB11, RAB7A, CASP10, DMC1, LOC100131532, PSME2, IAPP, RBBP9, CDKL1, TTLL5, PHAF1, INKA2, MYH15, LOC644450, CPA2, ARAP3, MADCAM1, CAPN11, MINAR1, FAM182B, POLQ, TYMS, TRPM1, ABCA7,
REG1CP, RPS8, FNDC11, METTL5, AP1B1, NCR1, ERC2-IT1, PACRG, PXMP4, SNW1, CDKL5, SOCS3, LOC100507164, CD80, PTPRN, CHMP4A, TNKS, TNN, H2AP, ARR3, RAB3IL1, ANKRD36BP2, DUSP21, CTRC, PRORP,
TNFRSF4, AURKA, SUMO1, RAN, POU2F1, BRDT, PLA2G2D, GRIP2, RFX2, PCDHB1, CNTN6, CEP41, ANKRD7, KDM8, DIPK2B, LOC145678, TBX6, TAAR3P, ZNF484, GALT, GJB4, KSR1, ZFP64, KMT2D, MSH3,
CASP2, ID2B, TOP3A, MKS1, PKLR, CAST, CELA2B, DMAC2L, FLJ11710, EPOR, TEX13B, SUPT16H, LOC51145, CYLC2, RPA2, ADAM3A, EMILIN2, FKBP3, PRSS1, PPP2R5A, OSER1, ZNF79, KEL, GLOD4, GUCY1B2,
RPS23, ACTR5, ADAM2, MAU2, TUB, PPP2R3C, UNC13A, CLCN1, UCP3, RBPJL, SSX3, KRTAP5-9, STARD8, RHO, TNNT1, NOS1, INS, TRPV5, PSMC1, SPATA31C2, ONECUT1, CRX, MT2A, GP6, FGF6,
ZNF324B, RPL13A, RHEB, CDC25C, ARPP19, DNM1, ACSBG1, AP4S1, HPRT1, PICALM, RNF138, RPL3, FGF8, RPL24, CDY1, PNLIPRP1, SYN3, STAMBP, DNM1L, NRG2, POU3F1, GJD2, FOXE3, ZWINT, FOXN3-AS2
